Organism: Rattus norvegicus
Source: Enrichr library TG GATES 2020
Set type: genes differentially expressed in rat or human cells and tissues after a compound
Resource: https://toxico.nibiohn.go.jp/english/

Genes (51):
Ablim3, Alas1, Por, Arrdc3, Bdh2, Bmpr2, Cisd2, Clec4a2, Clec4m, Coq10b, Ctdspl, Cyp26a1, Cyp26b1, Dmac2l, Dnajb6, Enpp4, Etfbkmt, Gbgt1, Gfra1, Got1, Hyal3, Ifgga2l1, Igfbp6, LOC100909739, Marveld1,
Meox2, Nampt, Nceh1, Noct, Pak1ip1, Pdia5, Pdp2, Pik3r1, Ppm1k, Pptc7, Procr, Rapgef4, Rbm15, Rbm34, Rell1, RPS4L, Rragd, Slc25a25, Slc28a2, Slc43a2, Stbd1, Traf6, Trmt6, Trmt61a, Vps33a,
Zfp324

Gene list: 3hr hydroxyzine
